# BRD-A37735495_2-[(chloroacetyl)(4-fluorophenyl)amino]-N-cyclohexyl-2-pyridin-3-ylacetamide_PC3_24.0_h_10.0_um

Organism: Homo sapiens
Source: Harmonizome dataset LINCS L1000 CMAP Signatures of Differentially Expressed Genes for Small Molecules
Set type: small molecule perturbation
Association: gene-small molecule associations by differential expression of gene following small molecule perturbation
Measurement: gene expression by L1000 assay

Increased expression (37):
1060P11.3, ARG2, ATF3, ATP6V1C1, BEX4, BMP7, CA2, CACNA2D2, CADM1, CHIC2, DENND1B, DHDDS, DHRS2, DSC2, DSG3, DTNA, EVI2A, FXYD6, GMFG, HK2, HSPA6, KCNJ16, MYL9, NEAT1, PCK2,
PEG3, PHLDA1, PKIA, PLEKHO1, PTN, PTX3, RCAN1, SARS1, SCG5, UPP1, VEGFA, ZFP36

Decreased expression (63):
TSPAN8, PCLAF, BIRC5, HEXIM1, ADGRE5, COL6A1, TPX2, HOXC6, NET1, LRIG1, SERPINB6, MKI67, KLK11, CPS1, SORD, AGR2, HES1, S100A4, PRSS23, SEPTIN9, HOXB2, ALDH1A3, BIK, TGFBR2, ALDH1A1,
TLE1, HMMR, TUBB, LGALS3BP, KIF2C, CDC25B, MAD2L1, KRT10, ARL6IP5, BUB1, TM4SF1, LOXL1, AMD1, DLGAP5, DUSP4, CENPA, HPGD, AHNAK2, ERBB2, CCND1, CCNB2, LIPA, CXCL1, SMAD3, ALCAM,
PBK, RGS2, TGM2, UPK1B, TSPAN13, MGLL, PRKCD, ITGB5, TOP2A, KIF20A, MUC16, CDK1, PIK3C2B
